Organism: Homo sapiens
Source: Harmonizome dataset LINCS L1000 CMAP CRISPR Knockout Consensus Signatures
Set type: gene perturbation
Association: gene-gene associations by differential expression of gene A following perturbation of gene B
Measurement: gene expression by L1000 assay

Increased expression (250):
NETO2, RPS4Y1, HTRA1, NID2, ZNF395, SYNGR3, TFPI2, PRKAR2B, TNC, RGS1, ADCY1, DEGS1, AGRN, CA12, RNF167, JCHAIN, SLC3A1, GNAS, STMN2, SRC, MMD, L1CAM, NVL, CD200, PTGER3,
UGT2B17, FAM13A, MEIS2, COL6A1, NAV2, IGSF3, PLXNA1, HLA-DQA1, ITGAV, CAMK2N1, RGS5, TLN1, COBLL1, PTPRD, DEFB1, BASP1, APOBEC3B, SERPINB2, BEX4, UCP2, ST6GAL1, IARS2, PKM, PLAT, AHNAK2,
FBN2, PLXNC1, CARMIL1, CLCA1, ISYNA1, ADAMDEC1, MBOAT7, FCGBP, AUTS2, REG3A, CDC42BPB, RORA, BCAT2, MMP9, GGH, NPY, SFRP1, MYO1D, GDF15, SOX11, RTN1, ABCC4, LSM5, CYFIP1, HLTF,
SAMSN1, HSPG2, ZG16, PI3, SHTN1, SCD, S100A10, TARDBP, REG1A, MICALL1, SATB2, ASAP2, LAMB1, PIEZO1, RAB6B, PLOD2, HMGB3, CENPE, TBC1D16, FXYD2, LYN, CALR, COL4A5, ARF3, HMGA1,
GRIA2, RRS1, PFKP, PMEL, REG1B, SEC23A, ENTPD6, SHOX2, PCDH17, LGALS2, COL7A1, LAMC1, CHGA, SQLE, LZTS3, CD320, JAG1, MTA1, MCF2L, GINS1, KCNJ16, MARCKS, TSPAN12, CD74, SLC75A1,
AKT3, EFNB2, WASF1, OPN3, LOXL2, DNAJC15, DCT, MINK1, MPRIP, CDH6, C14orf132, HEY1, LGALS13, PBLD, PNKP, NELL1, ACKR3, ENTPD1, FOSB, KRT8, SMG7, DSP, PEG10, KHDRBS3, ARHGAP17,
FAM171A1, DPP4, GATA2, DIPK1A, FN1, GNAO1, KIAA0930, SREBF2, TPSAB1, CAPG, CA2, EPHB2, TRIM2, ISL1, UCHL1, NUP107, DDR2, SEPTIN11, PRAME, ELOVL5, BEX1, COL9A2, JUND, FNBP1L, SERPINI1,
FLOT1, SEMA3F, CD53, OLFML2A, ACADVL, KIF1B, RIMS3, WDR3, THSD7A, FAAH, NCOA2, ADM, CHD3, DTX4, WWC3, NPTX1, VPS16, SEMA4C, FOXF2, DEFA6, FASN, HAND1, USP3, VEGFA, VASH1,
COL5A3, DDX17, ATRN, ENO2, ELMO1, COTL1, RACGAP1, GUCY1B1, MDK, SNX10, CTSV, CDK2, CELSR2, NEO1, DENND4B, EHD2, ADGRA3, CD2AP, CHST1, SS18L1, ACP3, PLD3, MICAL1, NELL2, FOXD1,
RAPGEF4, GRB7, RUVBL2, LXN, PRKCI, PTPRG, MYH9, SCD5, TUBB2A, DDIT3, SOX13, ARHGAP15, SLC25A1, CNTNAP2, ATP2B4, RGS20, LEFTY1, SLC25A24, ZWINT, EHMT2, PCP4, PPDPF, CTNNB1, SLC7A8, TSPAN15

Decreased expression (249):
NFATC3, MYBPC1, ACTA1, TNNC1, SLN, TTN, CKM, DKK1, MYL2, MYL1, S100P, CRYAB, KLHL41, MYOT, FABP7, TNNI2, FABP4, TNNC2, MB, IFI27, SMPX, CCN2, LTF, HOPX, CFH,
ZDHHC6, TPM3, SERPINB5, COQ8A, CSRP3, DCN, IGF1, MT1X, PEG3, CFD, PPP1R3C, GABRP, CTTN, HS3ST1, MYOZ2, TNNT1, LYZ, MARCO, MYOM2, PON3, PDLIM5, GUCY2C, ACTA2, FKBP14, SFRP4,
F3, MYH2, ANXA10, HOMER1, MT1E, SH3BGR, TENT5A, IFI44, TNNI1, ATP2A1, CHRDL1, MX1, MT1H, PCSK1N, AGR2, MYL11, HNMT, PQBP1, C1orf56, PDLIM2, CXCL5, ECM1, MUC5B, CXCL12, CRK,
TMC5, MT1F, IL32, ENO3, AKAP12, MYBPC2, MYH3, CEACAM6, TXNIP, LAMA2, NEBL, AOX1, CEACAM1, PSMB8, H2BC5, JPT1, PDLIM3, PHLDA1, TNNT3, IFI44L, GPM6B, COX7A1, AKR1C3, LY6D, TCAP,
PSMD5, TMEM100, SCRG1, HSD17B2, ADGRG2, DIO2, PPID, DES, TNFAIP2, FBLN5, TFPI, PCSK5, F5, SDC2, CDKN1A, SMARCD2, MYOZ1, ZNF586, GLTP, ACTC1, CLIC3, GCNT3, HBB, WIF1, ZNF426,
MALL, RARRES2, SLC1A1, CD52, NIP7, FHL1, MT1G, TCIM, DIXDC1, ALDH5A1, ADAMTS5, RAB11FIP1, STON1, PUDP, PSAT1, ISG15, FERMT1, SLPI, CYB5B, OSMR, HOXC6, CYP4B1, ANOS1, EIF2S3, METRN,
TM4SF4, POPDC3, CA3, MGP, EHHADH, S100A12, SSR3, C4BPA, NT5C2, PTPN2, MNAT1, MAP7, ENPP1, ORM1, TMCC1, SERPINA3, HBD, COX6A2, MYH7, IL1RN, ESRP1, EDF1, ACTN2, MT1HL1, OSR2,
BARD1, BCAS1, AKAP8L, CHRNA1, TUBD1, LDB3, TIMM17B, COPS7A, MYL3, MAOB, MYLK, CSTA, PYGM, ANXA3, MED6, G0S2, SAMD9, SLC35D1, SLC2A10, ABLIM1, BANK1, GLUL, CKMT2, ACSL1, TRDN,
CALCRL, RFTN1, ZKSCAN1, U2AF1, FGG, SERPINA5, SOBP, ZNF185, STAT3, ZMAT3, TAGLN, EEF1A2, AK1, RAB25, HSPB7, BEX3, THBS4, PTPN13, TPM2, DIRAS3, MME, AZGP1, TSPAN1, DAPK1, CYP3A5,
DEFA4, PPBP, POLR2J2, FAM169A, ZNF652, TAF12, TWF2, CRISP3, LMAN1, KLK11, FBN1, MT1M, HSPB1, CRIP1, DCAF10, NRBF2, GDE1, CD1B, ZNF106, PDAP1, DNAJC12, C4BPB, ACSL5, VEGFD

Gene list: MAPK14
mitogen-activated protein kinase 14. The protein encoded by this gene is a member of the MAP kinase family. MAP kinases act as an integration point for multiple biochemical signals, and are involved in a wide variety of cellular processes such as proliferation, differentiation, transcription regulation and development. This kinase is activated by various environmental stresses and proinflammatory cytokines. The activation requires its phosphorylation by MAP kinase kinases (MKKs), or its autophosphorylation triggered by the interaction of MAP3K7IP1/TAB1 protein with this kinase. The substrates of this kinase include transcription regulator ATF2, MEF2C, and MAX, cell cycle regulator CDC25B, and tumor suppressor p53, which suggest the roles of this kinase in stress related transcription and cell cycle regulation, as well as in genotoxic stress response. Four alternatively spliced transcript variants of this gene encoding distinct isoforms have been reported. [provided by RefSeq, Jul 2008] (NCBI Entrez Gene Database, 1432)
Link: https://ncbi.nlm.nih.gov/gene/1432
